Gene list: Lucanthone_SNU-1
Species: Homo sapiens
Database: Harmonizome dataset Tahoe Therapeutics Tahoe 100M Perturbation Atlas
Description: Lucanthone perturbation in SNU-1 cell line (Tahoe Therapeutics)
Set type: drug perturbation
Association: gene-drug perturbation associations by differential expression of gene following drug perturbation
Measurement: gene expression by RNA-seq

Increased expression (100):
TMSB4X CCNL1 ITGB1 ZNF292 RBM39 CRIM1 ZFAND3 FLNB GOLGA4 CAMTA1 DSCAM EZR EIF4A2 QKI RTN4 HSP90B1 NAMPT TXNRD1 PPP2R2A NUP58 HSPA5 ECT2 KDM6A ERO1A PRRC2C
ZEB1 LDHA B2M PDE4D AHNAK CHD1 HDLBP ELOVL5 CNOT6L SETD5 TMEM41B PICALM EIF4B SRRM2 PTBP2 LPP NCEH1 PRELID2 JMJD1C ROCK1 TFG RPL4 BTAF1 PNISR KDM3A
ARID2 GSK3B RNF145 DSTN ZBTB20 PYGB ENOX1 CDC73 PPP1R15A EEF2 RBM25 EEF1A1 NBAS SYNCRIP SAMD4A CNOT1 PTK2 HNRNPA1 KMT2E PRPF38B NFKBIA GBE1 BIRC2 UBR5 ADAM9
RAD23B RHEB CD55 MATR3 ACTR3 RB1CC1 SLMAP METTL15 ADAM10 COG5 CDC42BPA PUM2 SPAG9 DENND4A CNOT4 EEF1G NPM1 TBC1D22A HNRNPU RYBP MON2 TBL1XR1 RLF GARS1 EWSR1

Decreased expression (100):
GAPDH, BMP10, RBMS3, FOXP1, B3GALT1, PDE4B, CPED1, PTMA, DLG1, MKI67, NAV2, MYO5C, HSPB1, RPS6, TPT1, HSP90AA1, TOP2A, SMC4, WSB1, NPAS2, SLC1A3, SSBP2, CCND1, RPS8, TNFRSF11B,
S100A4, ALDH3A2, PABPC1, TUBB4B, SEMA3A, LOC102724023, ZMYND8, SCLT1, RPL35A, KPNB1, CAMKMT, CRPPA, MT2A, SDK1, ROCK2, ZNF438, TJP1, CUX1, CYB5B, ALDH1A2, RPL34, GSE1, ARL4C, RPS19, BMP2K,
GNB1, BPTF, FTL, ONECUT2, RPLP2, PDE7B, HDAC9, GLI3, TANC2, CITED2, DIAPH3, TUBA1B, FHIT, TPX2, NFE2L2, YWHAB, RPL37A, CALM1, ACTG1, DHRSX, NFAT5, EIF2AK2, RPS13, THBD, PRH1,
TCF7L2, TASOR2, RPLP0, SPRY4, PRUNE2, RPS3, STAT1, HSPH1, EMP3, RPLP1, RIGI, ZC3HAV1, EPS8, SYNE2, FBLN2, RAB27B, RPL19, RPS23, IRS1, ASPM, IFITM3, GALNT5, GLI2, PKP4, CENPP
